Comparison Pdap1-Deficient Primary Lymphocytes GSE141876 1
Mus musculus, Enrichr library RNAseq Automatic GEO Signatures Mouse

Study: GSE141876
Set type: genes differentially expressed between conditions of a GEO RNA-seq study

Up-regulated or higher (250):
Nans, Wdr18, Eno1, Ddx39a, Lyar, Cdk4, Dynll1, Rpp25l, Rrp9, Cfap298, Hspd1, Nhp2, Ldlr, Exosc4, Hnrnpm, Fpgs, Pkm, Polr1g, Kat2a, Nme1, Serbp1, Dhcr24, Miga2, Sgta, Idh3b,
Sf3a1, Utp14b, Raly, Msto1, Polr1d, Imp4, Mrpl38, Lap3, Rsph3a, Drg2, Cmya5, Cactin, Thumpd1, Rrs1, Pcyt2, Mthfd1, Gemin6, Pmvk, Yars2, Polr2d, Fdps, Ctu2, Pdhb, Zfp932, Tuba4a,
Mecr, Ung, Pa2g4, Wdr46, Hspa1b, Aatf, Gypc, Gatad2a, Tmem11, Abcf1, Ruvbl2, Dctpp1, Fh1, Bysl, Znrd2, Rnps1, Samd1, Mrpl53, Ppp1r14b, Pus1, Hsph1, Stoml2, Psmc5, Sf3a3, Mrpl43,
Abhd11, Pmm1, Actr1b, Pfas, Lss, Uck2, Zfp64, Dcps, Tufm, Pola2, Cltb, Med4, Prmt6, Dipk1b, Nudc, Cmss1, Nolc1, Hnrnpdl, Npm1, Pdap1, Fkbp4, Tnfsf9, Timm44, Mvd, Ddx54,
Tlcd1, Acat2, Apex1, Tomm40, Htra2, Nop2, Elof1, Cad, Ppan, Npm3, Sigmar1, Hspbp1, Tsr2, Traf4, Polr2e, Stip1, Prmt1, Zfp553, Ctu1, Nop16, Eif5a, Uck1, Eme2, Eif3b, Slx9,
Thoc3, Szrd1, Xrcc6, Ahcy, Polr2h, Mex3d, Eif4g1, Acy1, ADSS, Cdc34, Mtfp1, Naa10, C1qbp, Mri1, Nap1l4, Ndufa12, Timm23, Dazap1, Eftud2, Mrto4, Tsfm, Gtf3a, Rrp1, Pdxk, Nxt1,
Gm15446, Gusb, Ccdc137, Rpl18, Get4, Qdpr, Twnk, Surf2, Gapdh, Foxk2, Aicda, Eef1d, Spout1, Ube2g2, Zfp296, Snrpa, Trmt61a, Stard4, Cinp, U2af2, Aars2, Clpp, Ppp5c, Rtca, Upf1,
Fbxo31, Ptbp1, Ddx23, Nudt9, Odc1, Mrpl42, Puf60, Polr1e, Fxr2, Ahsa1, Srm, Dohh, Kpnb1, Rsl24d1, Phb1, Batf, Phb2, Carm1, Coq6, Wdr12, Rcl1, Qtrt1, Srrt, Rhot2, Mybbp1a,
Thop1, Hras, Dffb, Ggct, Galk1, Pgam1, Polr1c, Bms1, Wdr4, Pold2, Ruvbl1, Trnau1ap, Trmt2a, Noc2l, Ppm1g, Pabpc4, Slc25a3, Tada2a, Mcrip2, Nubp2, Tmem176b, Ipo4, Mrps5, Ddx27, Cluh,
Got2, Psmd3, Kars1, Uqcrc1, Eif3k, Ctdp1, Gart, Abhd14a, Pdcd11, Hmga1, Smn1, Hdgf, Metap2, Aprt, Nsun5, Pfkl, Elac2, Eif3i, Mrpl20, Exosc7, Cdc37, Ccl22, Timm17a, Cyc1, Eif4b

Down-regulated or lower (250):
1600012H06Rik, 1700025G04Rik, 2700099C18Rik, 3830403N18Rik, Aars1, Abca8b, Acadsb, Adgrl2, Adi1, Afdn, Ahi1, Aldh18a1, Aldh1l2, Aldh3a2, Amn1, Ank3, Ankrd11, Apbb2, Arfgef3, Arhgap20, Arhgef12, Arl14ep, Asns, Atf4, Atf7ip,
Atg4c, AU040320, B4galt1, Bach1, BC003331, Bcat1, Bend6, Bltp3a, Bmpr1a, Btnl9, Calcrl, Capn2, Cars1, Casp1, Cast, Cat, Cbx4, Ccnjl, Cd1d1, Cd38, Cdc42bpa, Chac1, Chd2, Ciart, Clec2f,
Cln8, Cnot12, Col10a1, Col4a4, Cpeb2, Cpt1a, Crebrf, Cth, Cxcl5, D5Ertd579e, Ddhd1, Ddit3, Dennd2d, Dlec1, Dock7, Dynlt1b, Dynlt1c, Efcab11, Eif4ebp1, Erlec1, Esyt1, Evi2, Evi2b, Exoc6b, Fam110b,
Fam135a, Fam13b, Fbxo32, Flna, Fut1, Galnt3, Gars1, Gclm, Gdpd5, Ghitm, Gimap8, Glipr1, Glipr2, GM11027, Gm44845, Gpr137b, Gpt2, Gsr, Gys1, H3c14, Hax1, Hbp1, Hdgfl3, Herpud1, Iars1,
Ica1l, Il10rb, Inpp4b, Inpp5b, Ints6l, Itga4, Jdp2, Kcnab2, Kctd12, Kif1b, Klf6, Leprotl1, Lgals8, Lgr5, Lmbrd2, Lmo4, Lratd2, Lrp12, Lrrc8b, Lrrc8d, Man2b2, Map4, Mbd5, Mbnl2, Mdfic,
Mei4, Mib2, Mindy1, Msrb3, Mtbp, Mthfd2, Mthfr, Mtmr10, Nars1, Nfe2l1, Nhsl3, Niban1, Nqo1, Ntng2, Nupr1, Ogfrl1, Osbpl8, Osm, Otub2, P2ry10, P2ry10b, Parvb, Parvg, Pcdhgb5, Pck2,
Pde4b, Pde4dip, Pde8a, Phf10, Pign, Pir, Piwil2, Plcb4, Plekho1, Pls3, Plxna1, Poglut3, Pon2, Ppef2, Ppp2r5b, Ppt2, Pkd2, Prrc1, Psat1, Ptgir, Ptpn14, Ptpn7, Lars1, Pycr1, Rab39b,
Ralgapb, Rbm4b, Rc3h2, Rhbdd1, Rnaset2b, Rnf103, Rnf17, Rslcan18, Sars1, Sla, Septin11, Sesn2, Sft2d2, Shmt2, Slc1a4, Slc25a24, Slc28a2, Slc38a7, Slc3a2, Slc4a5, Slc6a9, Slc7a1, Slc7a3, Slc7a5, Slc9a9, Snx10,
Soat2, Spef2, Srd5a3, Srpk2, Stk40, Stxbp3, Tanc1, Tars1, Tbc1d31, Tbc1d9, Tbce, Tbcel, Tbck, Me1, Tcn2, Tdp1, Thrb, Tm6sf1, Tmbim1, Tmem181a, Tmem181b-ps, Tmem260, Trib2, Trib3, Trim35,
Trim43c, Trim5, Trim6, Trp53inp1, Tsc22d3, Tspyl4, Ttll1, Tubb2a, Tut7, Ubash3b, Ubr2, Unc13d, Vegfa, Vim, Vldlr, Vwa5a, Wdfy1, Yars1, Zbtb4, Zfp182, Zfp518a, Zfp945, Zhx2, Zscan29
